Set: CPC006 WSUDLCL2 6H-mw-a1-12-10.0
Species: Homo sapiens
Database: Enrichr library LINCS L1000 Chem Pert
Set type: genes differentially expressed after treatment with a drug or compound
Resource: https://clue.io/

Up-regulated or higher (89):
BRD3OS, EPS8, HHLA1, INTS9, SULT1E1, PTMA, PATJ, ACSBG1, CCND2, TAFAZZIN, TLR5, IL17RC, CCNC, NCR1, DBH, CAP2, ITSN2, NPBWR2, KCNMA1, ARFGAP1, ZNF10, FSD1, EFNB2, MELK, NFATC3,
EI24, PPFIBP2, PMS2P5, CCDC59, ARHGAP33, CD84, BBLN, CEP104, CRYGA, ABR, PHGDH, GTF2E2, C5, PRCP, MKNK1, ATP6V0A1, ATP5MJ, NTRK2, POLG2, CCL17, JMJD7, C11orf71, PRPF18, HNRNPA3, ABHD6,
JUN, CHD8, APEH, CRYGB, LOX, TFDP2, PTPN21, CACNA1I, CCKBR, EN1, CA14, CD44, HUNK, SNHG20, COMMD8, CYP2W1, NCK1, TCP11L1, NUP37, PTPRF, PPIA, G6PC2, PTK2B, ASMTL, AURKA,
PDE4DIP, PTPRJ, SMYD3, ASB8, CYP2A7P1, CAPN10, CHAC1, P2RY2, ADAMTS7, PMP22, IDH3A, PRR5, MCTP1, SH3BP5

Down-regulated or lower (36):
AKIRIN2-AS1, AKR1A1, AKR1C1, ANK2, ANO1, ARHGAP15, ARL6IP4, ASAP3, ASMT, ATG9A, ATP2A3, ATP2B1, BAHCC1, C10orf95, CCHCR1, CDH2, CEP164, CIB2, CREB3L1, CREBBP, CREBZF, DICER1, EHD1, ERAP1, FH,
FMO2, FPGT, GAPDH, GNAS, HADHB, HRH3, NTRK2, PPP1R17, SCP2, TBC1D13, TFDP1
